Organism: Homo sapiens
Source: Harmonizome dataset CM4AI KOLF21J CRISPRi Gene Perturbation Atlas
Set type: gene perturbation
Association: gene-gene perturbation associations by differential expression of gene A following perturbation of gene B
Measurement: gene expression by RNA-seq

Increased expression (219):
MUC13 CLCF1 PDF CLDN23 KLK15 GRM6 HSBP1L1 OR2B6 IL32 NKPD1 FAM86B2 SLC16A11 OOSP1 SLC22A14 PDE11A ADCY4 DDX4 DNAI1 JHY TMEM176B PNMA5 RSPO1 GPR75 CELF3 FGF21
GLYAT PLEKHG7 LILRA6 PCDHB7 PRICKLE4 CYP2E1 NAPSA CAMP WDR87 CLEC19A GPR22 POSTN HAS1 ISLR2 NOTUM GNAT3 C1orf146 GMFG TNS4 GPR21 ASPA ADTRP PAX8 LYVE1 SULT1A4
LILRB3 NFAM1 ADH1A GABRA4 FOXR1 WSB2 SPATA31G1 CXCL13 PLCZ1 C20orf202 TBC1D3B SLC2A5 TMPRSS6 LY6H FAM228A ABO ALX4 CD300LF HBG2 CIMIP4 WASL-DT C20orf204 OR52P1 SERTM2 CFAP157
SMIM38 PTH1R C3AR1 PARVG TMEM119 VSX2 CLDN2 PTPRQ GGT6 PRB4 MTNR1B CPNE5 TBX20 ZNF99 OLAH OR51B5 CATSPER3 PNPLA1 LRRC71 PABPC1L2B TSPO2 FOXI2 CREB3L3 RNF113B OR2A14
LRIT3 GPR4 AMER3 DNAJB13 NXNL1 ZNF541 DQX1 S100A14 CDHR2 SCML4 ERICH6B KRTAP5-11 PALMD ALOX15B CLRN2 PRR15L TMIGD2 OR1B1 ZMYND10 CMTM5 GBA3 CD248 MAB21L1 FIBIN TG
AGAP2 PENK SLC38A3 CLEC4A CD27 C1orf105 TM4SF19 HLA-DQA2 CHRNA6 CAGE1 GJC2 IL19 SLC22A24 STRC ANKS4B P2RX3 MDGA1 C10orf105 KCNE1 KCTD4 ANGPTL5 ADH6 MMP10 SHISA3 TBATA
CLNK IL17F CACNG3 ADAT3 TREML1 IL17B AOC1 PGM5 FRMPD1 TMEM221 RBP4 CIB3 BOLA2 SMCO3 GABRG1 PSCA TTLL2 IRX5 DLX4 RNF39 MAGED4 CYP4A22 ABCA7 IFI35 C19orf73
POLA1 TMEM276 POMGNT1 ALAS1 TRPM3 ZNF623 CABLES1 SEPTIN9 RAP1GAP2 HSD17B11 GUCY2D CD96 PEAK1 ZCRB1 NUDT16 KCNA7 ABCA9 C19orf38 MPPED1 CHMP1A SYT9 KDM7A AKAP1 ADA2 STAT3
DNAJB14 ZNF391 UBR7 RFLNB BRSK1 REV1 PHLDB1 PLCL2 APPBP2 TMEM14A NOSTRIN CTDSP2 SRSF6 FAHD1 VAMP4 PMPCA ARHGDIA KLC1 CHGA

Decreased expression (112):
- CLIC2 (CLIC family member 2)
- MBLAC2 (metallo-beta-lactamase domain containing 2)
- THRSP (thyroid hormone responsive)
- RPS26 (ribosomal protein S26)
- CORT (cortistatin)
- FCSK (fucose kinase)
- PADI4 (peptidyl arginine deiminase 4)
- SYTL4 (synaptotagmin like 4)
- RTBDN (retbindin)
- UCP3 (uncoupling protein 3)
- REN (renin)
- SV2B (synaptic vesicle glycoprotein 2B)
- TUBA8 (tubulin alpha 8)
- ZBED6 (zinc finger BED-type containing 6)
- NELL1 (neural EGFL like 1)
- MOGAT1 (monoacylglycerol O-acyltransferase 1)
- CAPS (calcyphosine)
- MASTL (microtubule associated serine/threonine kinase like)
- WFDC13 (WAP four-disulfide core domain 13)
- AZU1 (azurocidin 1)
- CHL1 (cell adhesion molecule L1 like)
- OXSM (3-oxoacyl-ACP synthase, mitochondrial)
- RASSF10 (Ras association domain family member 10)
- ERFE (erythroferrone)
- PLPPR4 (phospholipid phosphatase related 4)
- GOLM1 (golgi membrane protein 1)
- ZNF441 (zinc finger protein 441)
- SYT10 (synaptotagmin 10)
- SLC22A25 (solute carrier family 22 member 25)
- MYT1L (myelin transcription factor 1 like)
- LMX1B (LIM homeobox transcription factor 1 beta)
- JSRP1 (junctional sarcoplasmic reticulum protein 1)
- CXXC1 (CXXC finger protein 1)
- OLFML1 (olfactomedin like 1)
- ZNF804B (zinc finger protein 804B)
- PLAGL1 (PLAG1 like zinc finger 1)
- ANKRD42-DT (ANKRD42 divergent transcript)
- EID3 (EP300 interacting inhibitor of differentiation 3)
- LRRC45 (leucine rich repeat containing 45)
- TMEM68 (transmembrane protein 68)
- VPS37D (VPS37D subunit of ESCRT-I)
- RENBP (renin binding protein)
- SYNE2 (spectrin repeat containing nuclear envelope protein 2)
- EIF3K (eukaryotic translation initiation factor 3 subunit K)
- GLRB (glycine receptor beta)
- SNRNP200 (small nuclear ribonucleoprotein U5 subunit 200)
- LLGL1 (LLGL scribble cell polarity complex component 1)
- FAM20C (FAM20C golgi associated secretory pathway kinase)
- COQ4 (coenzyme Q4)
- ANO10 (anoctamin 10)
- HPS3 (HPS3 biogenesis of lysosomal organelles complex 2 subunit 1)
- EID2 (EP300 interacting inhibitor of differentiation 2)
- MED17 (mediator complex subunit 17)
- RPL28 (ribosomal protein L28)
- MCOLN3 (mucolipin TRP cation channel 3)
- CD46 (CD46 molecule)
- GCNT1 (glucosaminyl (N-acetyl) transferase 1)
- KCNIP4 (potassium voltage-gated channel interacting protein 4)
- MAN2B2 (mannosidase alpha class 2B member 2)
- GGCT (gamma-glutamylcyclotransferase)
- GINS2 (GINS complex subunit 2)
- RAB7A (RAB7A, member RAS oncogene family)
- GPR135 (G protein-coupled receptor 135)
- TMBIM4 (transmembrane BAX inhibitor motif containing 4)
- CDC16 (cell division cycle 16)
- DOCK7 (dedicator of cytokinesis 7)
- KANK4 (KN motif and ankyrin repeat domains 4)
- RB1CC1 (RB1 inducible coiled-coil 1)
- PAICS (phosphoribosylaminoimidazole carboxylase and phosphoribosylaminoimidazolesuccinocarboxamide synthase)
- TPM2 (tropomyosin 2)
- MRPS18C (mitochondrial ribosomal protein S18C)
- NMT2 (N-myristoyltransferase 2)
- CNKSR2 (connector enhancer of kinase suppressor of Ras 2)
- RABAC1 (Rab acceptor 1)
- ZBED3 (zinc finger BED-type containing 3)
- PSEN1 (presenilin 1)
- SET (SET nuclear proto-oncogene)
- ACO2 (aconitase 2)
- HDGF (heparin binding growth factor)
- LACTB (lactamase beta)
- WDR13 (WD repeat domain 13)
- TM2D1 (TM2 domain containing 1)
- MYO10 (myosin X)
- TGFBR3L (transforming growth factor beta receptor 3 like)
- PRDX2 (peroxiredoxin 2)
- RNF38 (ring finger protein 38)
- FBXO34 (F-box protein 34)
- CAPN7 (calpain 7)
- MRPL35 (mitochondrial ribosomal protein L35)
- ANKS1B (ankyrin repeat and sterile alpha motif domain containing 1B)
- PSME1 (proteasome activator subunit 1)
- SLC25A14 (solute carrier family 25 member 14)
- GPR141 (G protein-coupled receptor 141)
- PLXNA1 (plexin A1)
- C5orf15 (chromosome 5 open reading frame 15)
- EFNB3 (ephrin B3)
- DNAJC5 (DnaJ heat shock protein family (Hsp40) member C5)
- IER3 (immediate early response 3)
- CDC42EP1 (CDC42 effector protein 1)
- SRGAP2B (SLIT-ROBO Rho GTPase activating protein 2B)
- SETD7 (SET domain containing 7, histone lysine methyltransferase)
- FAM161A (FAM161 centrosomal protein A)
- GHRL (ghrelin and obestatin prepropeptide)
- TIMM29 (translocase of inner mitochondrial membrane 29)
- DNAJB11 (DnaJ heat shock protein family (Hsp40) member B11)
- NR1H2 (nuclear receptor subfamily 1 group H member 2)
- CRYZL2P-SEC16B (CRYZL2P-SEC16B readthrough)
- NGF (nerve growth factor)
- ADAMTS15 (ADAM metallopeptidase with thrombospondin type 1 motif 15)
- ERN2 (endoplasmic reticulum to nucleus signaling 2)
- ZNF543 (zinc finger protein 543)
- PFKFB2 (6-phosphofructo-2-kinase/fructose-2,6-biphosphatase 2)

Set: MET
MET proto-oncogene, receptor tyrosine kinase. The proto-oncogene MET product is the hepatocyte growth factor receptor and encodes tyrosine-kinase activity. The primary single chain precursor protein is post-translationally cleaved to produce the alpha and beta subunits, which are disulfide linked to form the mature receptor. Various mutations in the MET gene are associated with papillary renal carcinoma. Two transcript variants encoding different isoforms have been found for this gene. [provided by RefSeq, Jul 2008] (NCBI Entrez Gene Database, 4233)
